# CPC006 SW948 6H-cyt997-1.0

Organism: Homo sapiens
Source: Enrichr library LINCS L1000 Chem Pert
Set type: genes differentially expressed after treatment with a drug or compound
Resource: https://clue.io/

Up-regulated or higher (106):
ADH5 ADRA2A AHR ANKRA2 AP1M2 APBA1 APMAP APOE ARHGAP28 ARHGEF16 ATG9A ATOSB ATP6V0A1 BAG3 BIRC3 C11orf71 CAPN10 CAV1 CCND2 CDO1 CEP72 COL4A3 COX7C CPA2 CREB3L1
CYCS DBI DECR2 DPYSL4 DYRK3 EXT1 FTSJ1 GNAI3 HBB HEBP1 HLF HLTF HSPG2 HTR5A HUNK HUS1 IDH3A IFT81 IL12A IL17RC IL22RA1 ITIH4 KAT8 KDM3A KDM4A
KDM5B KNG1 LAMB1 LAMB4 LAMP2 LOXL2 LSM12 LSM14A MAP2K2 MEIS3P1 MT1G MTA1 MTMR7 MYO10 NBR1 NCR3 NOX4 NPHS1 NPHS2 NRXN2 OAT OPRM1 P2RY2 PATJ PDE4DIP
PDE6G PIGF PLCE1 PPFIBP2 PPIA PRNP PRPF4 PRR14 RBCK1 RGS9 RREB1 SHTN1 SULT1E1 TALDO1 TANC2 TAOK2 TBL1Y TBX2 TCF20 TGFB1 TIMP3 TMT1A USP7 ZNF407 ZNF783
ZNF79 ZNHIT2 ZNHIT3 ZNHIT6 ZRSR2 ZSCAN12

Down-regulated or lower (63):
SIKE1 CHI3L1 EHMT1 AQP1 DKC1 ERBB3 PLXNA1 AP3S2 POLE2 CYP4A11 BLOC1S1 HEG1 ZNF862 KIAA0319L ATXN7L1 DHRS7 CIB2 MISP MAP3K4 CPNE6 EIF1AX ARRB2 ARPP19 FBN1 FUBP1
BNC2 ABHD5 BECN1 ALDH18A1 RPL39L AMT ACTC1 APBB2 HGF DNAH3 CD7 ADSL FEZ2 ALDH4A1 MTCL1 GATA2 B4GALT1 DHRS2 ADM XBP1 IQGAP1 BAIAP3 DICER1 HESX1 AMZ2
GABRR2 ADGRB3 TMCO1 CCL5 ADCK2 BLNK HNRNPL AGXT FUT6 ANXA11 GOLPH3L DOCK9 CACNB1
